Organism: Homo sapiens
Source: Enrichr library LINCS L1000 Chem Pert
Set type: genes differentially expressed after treatment with a drug or compound
Resource: https://clue.io/

Up-regulated or higher (78):
ABHD4, CDKN1A, DENND2D, TKTL1, RRAGC, EMC7, GALNT12, MAF, BTG3, MAFF, SOX9, FOSL1, RSL1D1, TOB1, EMC3, LGALS4, GADD45A, RALGDS, H2AC6, MMP12, ZMAT3, FOXJ3, TMEM59, STK17A, SERPINB5,
SPATA20, HSPA1A, GOLM1, CCDC92, ACKR3, TFF1, SESN1, REG1A, BHLHE41, HSPA4L, TRIB2, SMAD3, STX3, ADO, MICAL1, REG3A, GSN, TIGAR, ITGAV, TMBIM6, GATA6, KRT17, GAB2, MAP2K3, CTSZ,
CYLD, GSTM3, ALDOB, PDZK1IP1, CASK, DEGS1, INPP1, CANT1, CGRRF1, DUSP14, RIOK3, ADAMTS1, SLC39A6, TUFT1, UBXN4, CTTN, LUC7L3, ITGA6, CST3, SPAG9, BLCAP, CD59, SLC12A2, GLS, GAS6,
AREG, LRP10, TPD52

Down-regulated or lower (145):
HMGA2, KDELR3, AKR1C2, SULT2A1, COL1A2, RHOBTB3, NBN, IGHM, IGKC, GINS2, SERPINA7, LRRC17, NUCKS1, LTF, ADH1B, DLC1, IDH2, CHEK2, UBE2C, ORM1, GDPD5, COL1A1, NIBAN1, NR2F1, ID1,
LUM, CDC20, LTBP1, MGP, GNE, ANP32E, STMN1, MCM3, LBR, LSM6, C1S, DPYD, FABP7, THBS2, AUTS2, CD36, FGB, SPARC, GPX3, TMPO, IGFBP5, DAPK1, MARCKSL1, PHGDH, SERPINB9,
SERPINF1, PBX1, C7, PLK1, KIF11, C4BPA, GPNMB, AURKA, PAPSS2, ADGRG2, CIT, MCM5, HMGB3, FBLN5, EZH2, PSIP1, TAGLN, APOH, IGLV2-23, NAP1L1, CCNA2, LPL, RNASE4, TUBB, SLC2A10,
HMGB2, HLF, KIF20A, TSPAN13, SYNE3, UGP2, OLFML3, CXCL12, AKR1D1, PTMA, BRCA1, CLTA, CD302, VRK1, RGS1, IGKV1-5, TF, MSH2, DPYSL2, CDC6, DMD, TRIB3, RRM2, GINS1, SRSF3,
MAGED1, MAN1C1, PALMD, FRZB, ERBB3, COL5A2, FGA, TRMT5, MCM2, SORL1, DCN, TRIM24, NR2F2, SYNCRIP, SORBS1, SLC26A2, LMNB1, PSMG1, PYCR1, HMGB1, IGL, PAIP1, CP, VCAN, MAD2L1,
SELENBP1, COL3A1, MRPL15, MCM4, CRABP1, SMC4, CCNB2, C3, ADH5, YKT6, AURKB, ID3, RBM3, MELK, TOP2A, KIF15, CDK1, PCP4, NPY1R, JCHAIN

Set: LJP006 HEPG2 24H-PHA-793887-10
